Gene set: CPC006 RMUGS 6H-hli 373-10.0
Species: Homo sapiens
Database: Enrichr library LINCS L1000 Chem Pert
Set type: genes differentially expressed after treatment with a drug or compound
Resource: https://clue.io/

Up-regulated or higher (48):
ADAP1, AK4, APOA1, APOC4, ASAP2, BBIP1, CCL17, CCND2, CDYL, CEND1, CHRNA2, CMTM6, CST6, DOCK6, DYNC1LI2, FBXO24, GJD2, GTF2E1, HNRNPA3, IER3IP1, IFT81, IL22RA1, INTS9, ITGB3, ITGB4,
JUN, KDELR2, LDOC1, NCR1, NOS2, NOTCH2, NPHS1, NPHS2, NPRL3, NR2F6, POLR2I, PRPSAP2, PTPN22, QKI, RADX, TBX10, TCF12, TMEM161A, TP53AIP1, ULK2, ZNF816, ZNF821, ZNF83

Down-regulated or lower (126):
ABCD2 ABHD2 ADAMTS7 AGK AICDA ALX3 AMDHD2 ANGPTL2 ANKRD10 ANKRD36BP2 ANXA11 AQP1 ARHGAP28 ARHGAP35 ARID3B ARID5B ARIH2 ARL15 ARRB2 ASAH1 ATP2C1 BCR C5 CA12 CALU
CARMIL1 CASP3 CAT CCHCR1 CCL13 CCNT2 CCR9 CD28 CEP85 CHD3 CHIC2 CLINT1 COL4A3 COL8A1 CTRL CYLD CYP2A7 CYTH1 DHPS DMP1 DNAJA3 DNAJC2 DNAJC4 DPYD DSP
EDA2R EED ELAVL1 ELF5 ELK4 EML3 ERC2 ERVMER34-1 FLOT1 FMO2 FOXC2 FOXG1 FZD2 G3BP1 GET1 GGA2 GLRX GNPDA1 GOLPH3L GP2 GPR31 GRB10 GTF3C5 HAND2 HEG1
HFE HIKESHI HSPH1 IGL IKBKE JADE2 JMJD6 KIF14 KLHL21 LIPA LOC339290 LSM14A MELK MNAT1 NOTCH1 NPEPL1 OXA1L PKLR PLCB3 PLP1 PLS3 PLXNA1 PSMC6 PSMD2 PVRIG
RAB3GAP1 RFPL2 RFX1 RGS5 RPL18 RUVBL1 SIKE1 SLC22A1 SLC25A14 SLC3A2 SLC52A1 SMNDC1 SORBS3 SOX11 SPAG7 SPINK2 SSTR3 STAT3 TLCD3A TSKU TWF2 WASHC5 ZNF586 ZSCAN12 ZSCAN16
ZYX
